Increased drug resistance in BC-3, Lenalidomide 5.0 µM
Homo sapiens, BioGRID ORCS

Phenotypic readout: cell proliferation|The authors performed positive selection screens to identify Cereblon modulating agent (CM) effectors, genes whose inactivation confers resistance to LEN, POM, or CC-122 in PEL cells.

Cells: BC-3 (Primary Effusion Lymphoma Cell Line)
Setup: Drug Exposure, 21 Days, Lenalidomide 5.0 µM
Phenotype: response to chemicals
Library: Brunello (human) (CRISPRn, knockout, Cas9)
Format: Pool, positive selection
Genes scored: 19049
Analysis: MaGeCK
Hit criterion: Score.3 (FDR) < 0.05
Study: Patil A (2019), PMID 31300418

Hits (10):
- SENP8 (SUMO peptidase family member, NEDD8 specific): MaGeCK Score 5.23e-15
- CRBN (cereblon): MaGeCK Score 7.73e-15
- UBE2G1 (ubiquitin conjugating enzyme E2 G1): MaGeCK Score 2.74e-14
- GLMN (glomulin): MaGeCK Score 4.56e-14
- CUL4B (cullin 4B): MaGeCK Score 9.56e-12
- YPEL5 (yippee like 5): MaGeCK Score 1.95e-10
- ILF2 (interleukin enhancer binding factor 2): MaGeCK Score 3.74e-08
- ILF3 (interleukin enhancer binding factor 3): MaGeCK Score 7.63e-08
- COPS3 (COP9 signalosome subunit 3): MaGeCK Score 1.6e-06
- MAGEC3 (MAGE family member C3): MaGeCK Score 1.06e-05
